Gene set: Linagliptin
Species: Homo sapiens
Database: Enrichr library Proteomics Drug Atlas 2023
Set type: proteins whose abundance changes after treatment with a compound
Resource: https://www.nature.com/articles/s41587-022-01539-0

Up-regulated or higher (144):
TAF11, ARMC7, DIPK1B, XPR1, PRKCH, SAXO6, VDR, SMIM26, PPP1R35, ANKS6, MYO15A, MEAK7, TAF1L, ZNF444, FAM110A, ALDH1A1, PRRX2, PROSER3, ATMIN, CEMIP, DES, ENO1, CARD10, AGFG2, TNS2,
RNF111, RWDD4, CEP57, PPCDC, CCSER2, KMT2E, PIMREG, SET, ZNF394, PPARD, CDX2, AUNIP, SNX10, ITGB1BP1, RAB26, ZNF593, SLC26A11, LRRC49, KCTD21, TMEM184B, PCGF6, ZNF696, CTNND2, JPT1, RNF13,
RNASEH2C, DST, GLT8D2, MAPK14, PLEKHA3, DCHS1, NCKAP5L, RPS27A, ZNF511, INO80D, ALOXE3, KIF3B, FAR1, LRRC45, NHSL1, CGNL1, TTLL4, CCDC14, TMEM131L, CNTN1, RPL6, CRIM1, KIAA1586, FTL, GK5,
MOCOS, SH2B3, REEP1, LSM10, SLC38A2, ZUP1, CDC42EP1, PES1, VPS54, MYT1, SGMS1, SGSM3, CHKA, RGN, COL13A1, REX1BD, SPC24, CHAC1, EIF5A2, SETDB2, FAM161A, NUCKS1, WHAMM, TSPAN3, NOVA1,
SEMA7A, IL13RA1, AAMP, PALB2, HIPK3, ZNF775, CPNE5, CYBRD1, CACNA1E, UNC13A, POLR2I, CPAP, TRAPPC2L, GPN3, C2CD4C, RASSF5, CD63, NAF1, ZC3H12A, KCTD12, SDC1, HAS3, FBXO42, ETV3, TAPT1,
DSCAM, SLC6A17, TPM2, YY1AP1, AASS, ZG16B, AP5S1, MARCHF7, RITA1, MMADHC, PRAME, TBC1D30, GINM1, WIPI1, GLRX2, ILF2, PIP4P2, MPZL2, ASB13

Down-regulated or lower (145):
FAM219B, KMT2C, PIK3CD, TACSTD2, COX5B, AMDHD1, ARID2, MEGF8, IGFBP5, SIMC1, VTN, SQSTM1, HECA, PRMT2, NOLC1, SLC16A6, RIN3, GLI4, CECR2, RFNG, SZT2, FBXL16, TTN, ADIRF, NOMO1,
CST3, SLC35F3, ATP1B3, ZFAT, PUM2, ENSA, KIAA0586, SUSD2, TMUB1, APOE, TMEM41B, LRP12, LMX1B, PUS10, DOHH, TNKS2, ZNF672, CRIP2, SERINC5, ASXL2, PKHD1, B3GNT3, HOXA9, PDE2A, MBP,
MTSS2, HEXD, ATP2B4, PITPNM2, PPP2R5C, FHIT, HSD11B2, FAM234B, CCDC158, TRMT112, ERH, ALG6, SNCG, PLPP6, CRIP1, LARGE2, ZNF805, TMT1A, UBE2H, CENPK, ASAH1, SESN1, AFG1L, GEMIN2, CYB5D2,
SPHK2, TYK2, FBXO33, ABCC10, HTD2, SPSB3, BRD7, UBE2B, RPLP1, RETREG3, ITGB3BP, ADGRE2, SERPINI1, TBC1D7, CLTCL1, DAP, YWHAQ, SLC29A2, ATP1A4, NR4A2, MARCKS, TYSND1, SLC38A5, KLC3, NPEPL1,
METTL22, DMD, AZGP1, HELQ, NAIF1, MARCKSL1, ZC3H6, CCDC102A, GRTP1, PLEKHB1, SNRNP35, SON, RAB27A, S100A5, CLASP2, GLRX, CES3, ZNF337, SIGIRR, CYLD, ELF4, EED, TIMM10B, F13A1, TNNI3,
ZNF410, HBA1, SLC25A44, BCL6, AGAP2, ACSM3, BCAM, MEST, CSTF2, CDIPT, TMEM161A, CNTNAP1, SARAF, SMAD1, MKS1, RNASET2, ATP1A1, TMEM179B, NR2C1, SLC19A2
